Organism: Homo sapiens
Source: Harmonizome dataset Tahoe Therapeutics Tahoe 100M Perturbation Atlas
Set type: drug perturbation
Association: gene-drug perturbation associations by differential expression of gene following drug perturbation
Measurement: gene expression by RNA-seq

Increased expression (100):
- PKM (pyruvate kinase M1/2)
- PDE4D (phosphodiesterase 4D)
- HNRNPA2B1 (heterogeneous nuclear ribonucleoprotein A2/B1)
- PRELID2 (PRELI domain containing 2)
- TMSB4X (thymosin beta 4 X-linked)
- ENO1 (enolase 1)
- ADAM10 (ADAM metallopeptidase domain 10)
- SOX6 (SRY-box transcription factor 6)
- SCD (stearoyl-CoA desaturase)
- MACROD2 (mono-ADP ribosylhydrolase 2)
- SPTAN1 (spectrin alpha, non-erythrocytic 1)
- PPP3CA (protein phosphatase 3 catalytic subunit alpha)
- BMP10 (bone morphogenetic protein 10)
- HNRNPU (heterogeneous nuclear ribonucleoprotein U)
- EEF1A1 (eukaryotic translation elongation factor 1 alpha 1)
- SYNE2 (spectrin repeat containing nuclear envelope protein 2)
- HNRNPA1 (heterogeneous nuclear ribonucleoprotein A1)
- ZNF608 (zinc finger protein 608)
- SEPTIN9 (septin 9)
- SPTBN1 (spectrin beta, non-erythrocytic 1)
- EIF4B (eukaryotic translation initiation factor 4B)
- PPP1R15A (protein phosphatase 1 regulatory subunit 15A)
- ALDH1A2 (aldehyde dehydrogenase 1 family member A2)
- PCM1 (pericentriolar material 1)
- ANLN (anillin, actin binding protein)
- PRG2 (proteoglycan 2, pro eosinophil major basic protein)
- MYO5C (myosin VC)
- RPL41 (ribosomal protein L41)
- MICAL2 (microtubule associated monooxygenase, calponin and LIM domain containing 2)
- SDK1 (sidekick cell adhesion molecule 1)
- DST (dystonin)
- HSPA8 (heat shock protein family A (Hsp70) member 8)
- AHNAK (AHNAK nucleoprotein)
- TSC22D1 (TSC22 domain family member 1)
- ZEB1 (zinc finger E-box binding homeobox 1)
- BPTF (bromodomain PHD finger transcription factor)
- ABI1 (abl interactor 1)
- EGFR (epidermal growth factor receptor)
- CEP112 (centrosomal protein 112)
- PRKDC (protein kinase, DNA-activated, catalytic subunit)
- PDGFC (platelet derived growth factor C)
- EIF4A2 (eukaryotic translation initiation factor 4A2)
- MYO9A (myosin IXA)
- TPM4 (tropomyosin 4)
- FMN1 (formin 1)
- RPS3 (ribosomal protein S3)
- MACF1 (microtubule actin crosslinking factor 1)
- CEP250 (centrosomal protein 250)
- CASC3 (CASC3 exon junction complex subunit)
- GLI3 (GLI family zinc finger 3)
- NFE2L1 (NFE2 like bZIP transcription factor 1)
- ANKRD36C (ankyrin repeat domain 36C)
- STX18 (syntaxin 18)
- HUWE1 (HECT, UBA and WWE domain containing E3 ubiquitin protein ligase 1)
- CLSTN1 (calsyntenin 1)
- WAC (WW domain containing adaptor with coiled-coil)
- MTA3 (metastasis associated 1 family member 3)
- ASAP1 (ArfGAP with SH3 domain, ankyrin repeat and PH domain 1)
- GPATCH2L (G-patch domain containing 2 like)
- IQGAP1 (IQ motif containing GTPase activating protein 1)
- RYK (receptor like tyrosine kinase)
- DYNC1H1 (dynein cytoplasmic 1 heavy chain 1)
- TAS2R14 (taste 2 receptor member 14)
- SMAD6 (SMAD family member 6)
- SCARB2 (scavenger receptor class B member 2)
- XKR6 (XK related 6)
- DSPP (dentin sialophosphoprotein)
- PCCA (propionyl-CoA carboxylase subunit alpha)
- RPS18 (ribosomal protein S18)
- CKAP5 (cytoskeleton associated protein 5)
- SPRY2 (sprouty RTK signaling antagonist 2)
- UTY (ubiquitously transcribed tetratricopeptide repeat containing, Y-linked)
- NQO1 (NAD(P)H quinone dehydrogenase 1)
- KIAA1328 (KIAA1328)
- RPL4 (ribosomal protein L4)
- RPL3 (ribosomal protein L3)
- RB1 (RB transcriptional corepressor 1)
- BNIP3 (BCL2 interacting protein 3)
- OSBPL8 (oxysterol binding protein like 8)
- CAMTA1 (calmodulin binding transcription activator 1)
- PIAS1 (protein inhibitor of activated STAT 1)
- MAP3K4 (mitogen-activated protein kinase kinase kinase 4)
- HECTD1 (HECT domain E3 ubiquitin protein ligase 1)
- MINDY2 (MINDY lysine 48 deubiquitinase 2)
- RC3H2 (ring finger and CCCH-type domains 2)
- IFI16 (interferon gamma inducible protein 16)
- GIGYF2 (GRB10 interacting GYF protein 2)
- PDIA6 (protein disulfide isomerase family A member 6)
- PLXNA1 (plexin A1)
- TASP1 (taspase 1)
- EEF2 (eukaryotic translation elongation factor 2)
- CUL4B (cullin 4B)
- TBC1D5 (TBC1 domain family member 5)
- EFR3A (EFR3 homolog A)
- KLC1 (kinesin light chain 1)
- KIF11 (kinesin family member 11)
- CKAP2L (cytoskeleton associated protein 2L)
- CPLANE1 (ciliogenesis and planar polarity effector complex subunit 1)
- ARGLU1 (arginine and glutamate rich 1)
- CCT5 (chaperonin containing TCP1 subunit 5)

Decreased expression (100):
- GAPDH (glyceraldehyde-3-phosphate dehydrogenase)
- PTMA (prothymosin alpha)
- RBMS3 (RNA binding motif single stranded interacting protein 3)
- GOLGA4 (golgin A4)
- FLNB (filamin B)
- ACTG1 (actin gamma 1)
- DLG1 (discs large MAGUK scaffold protein 1)
- CACNB4 (calcium voltage-gated channel auxiliary subunit beta 4)
- B3GALT1 (beta-1,3-galactosyltransferase 1)
- CPED1 (cadherin like and PC-esterase domain containing 1)
- HSPA5 (heat shock protein family A (Hsp70) member 5)
- BIRC6 (baculoviral IAP repeat containing 6)
- RPS8 (ribosomal protein S8)
- EVI5 (ecotropic viral integration site 5)
- NFE2L2 (NFE2 like bZIP transcription factor 2)
- RPL11 (ribosomal protein L11)
- HSPD1 (heat shock protein family D (Hsp60) member 1)
- RBM39 (RNA binding motif protein 39)
- NFIA (nuclear factor I A)
- HSP90B1 (heat shock protein 90 beta family member 1)
- RBPJ (recombination signal binding protein for immunoglobulin kappa J region)
- IARS1 (isoleucyl-tRNA synthetase 1)
- INPP4B (inositol polyphosphate-4-phosphatase type II B)
- LOC112694756 (uncharaterized LOC112694756)
- RPLP0 (ribosomal protein lateral stalk subunit P0)
- HSPA9 (heat shock protein family A (Hsp70) member 9)
- RTN4 (reticulon 4)
- EFNA5 (ephrin A5)
- S100A6 (S100 calcium binding protein A6)
- PDE4B (phosphodiesterase 4B)
- ZCCHC7 (zinc finger CCHC-type containing 7)
- NF1 (neurofibromin 1)
- ATP1B3 (ATPase Na+/K+ transporting subunit beta 3)
- GNAS (GNAS complex locus)
- MTHFD1L (methylenetetrahydrofolate dehydrogenase (NADP+ dependent) 1 like)
- NPAS2 (neuronal PAS domain protein 2)
- FNDC3B (fibronectin type III domain containing 3B)
- RHBDD1 (rhomboid domain containing 1)
- SLC38A2 (solute carrier family 38 member 2)
- AHI1 (Abelson helper integration site 1)
- RPS19 (ribosomal protein S19)
- RPL5 (ribosomal protein L5)
- SETD5 (SET domain containing 5)
- GARS1 (glycyl-tRNA synthetase 1)
- TMEM41B (transmembrane protein 41B)
- RAB7A (RAB7A, member RAS oncogene family)
- TJP1 (tight junction protein 1)
- FOXP1 (forkhead box P1)
- GLI2 (GLI family zinc finger 2)
- ENO2 (enolase 2)
- SLC7A1 (solute carrier family 7 member 1)
- RPL35A (ribosomal protein L35a)
- LPP (LIM domain containing preferred translocation partner in lipoma)
- ERO1A (endoplasmic reticulum oxidoreductase 1 alpha)
- RUSC2 (RUN and SH3 domain containing 2)
- DDX17 (DEAD-box helicase 17)
- NFAT5 (nuclear factor of activated T cells 5)
- TAF1D (TATA-box binding protein associated factor, RNA polymerase I subunit D)
- TBL1XR1 (TBL1X/Y related 1)
- SEC31A (SEC31 homolog A, COPII component)
- EPS8 (EGFR pathway substrate 8, signaling adaptor)
- PFN1 (profilin 1)
- NCOR1 (nuclear receptor corepressor 1)
- HM13 (histocompatibility minor 13)
- BRWD1 (bromodomain and WD repeat domain containing 1)
- MON2 (MON2 regulator of endosome-to-Golgi trafficking)
- EML4 (EMAP like 4)
- P4HB (prolyl 4-hydroxylase subunit beta)
- ANK2 (ankyrin 2)
- CENPF (centromere protein F)
- CCND1 (cyclin D1)
- FKBP10 (FKBP prolyl isomerase 10)
- GFPT1 (glutamine--fructose-6-phosphate transaminase 1)
- ENOX1 (ecto-NOX disulfide-thiol exchanger 1)
- RPS23 (ribosomal protein S23)
- HSPA4L (heat shock protein family A (Hsp70) member 4 like)
- RPS25 (ribosomal protein S25)
- GPHN (gephyrin)
- ATP5F1B (ATP synthase F1 subunit beta)
- HSPB1 (heat shock protein family B (small) member 1)
- PAN3 (poly(A) specific ribonuclease subunit PAN3)
- SLC1A3 (solute carrier family 1 member 3)
- S100A10 (S100 calcium binding protein A10)
- GNPDA1 (glucosamine-6-phosphate deaminase 1)
- CALU (calumenin)
- RPS6 (ribosomal protein S6)
- PNISR (PNN interacting serine and arginine rich protein)
- EPB41 (erythrocyte membrane protein band 4.1)
- NBAS (NBAS subunit of NRZ tethering complex)
- VPS13A (vacuolar protein sorting 13 homolog A)
- MBNL1 (muscleblind like splicing regulator 1)
- NEBL (nebulette)
- PRRC2B (proline rich coiled-coil 2B)
- GLS2 (glutaminase 2)
- NUFIP2 (nuclear FMR1 interacting protein 2)
- KHDRBS1 (KH RNA binding domain containing, signal transduction associated 1)
- TMEM39A (transmembrane protein 39A)
- EIF5B (eukaryotic translation initiation factor 5B)
- MED13 (mediator complex subunit 13)
- CD55 (CD55 molecule (Cromer blood group))

Gene set: Fusidic acid_SNU-1
Fusidic acid perturbation in SNU-1 cell line (Tahoe Therapeutics)
